# CRCGN015_MCF10A.WT.HP_24H:N20

Organism: Homo sapiens
Source: Harmonizome dataset Carcinogenome Chemical Perturbation Carcinogenicity Signatures
Set type: small molecule perturbation
Association: gene-small molecule perturbation associations by differential expression of gene following small molecule perturbation
Measurement: gene expression by L1000 assay

DMSO perturbation at 24 h in MCF10A.WT.HP (Carcinogenome)

Increased expression (24):
- EAPP (E2F associated phosphoprotein)
- CARMIL1 (capping protein regulator and myosin 1 linker 1)
- ADAM10 (ADAM metallopeptidase domain 10)
- CLNS1A (chloride nucleotide-sensitive channel 1A)
- SLC1A4 (solute carrier family 1 member 4)
- MNAT1 (MNAT1 component of CDK activating kinase)
- COMP (cartilage oligomeric matrix protein)
- WIF1 (Wnt inhibitory factor 1)
- GLOD4 (glyoxalase domain containing 4)
- PKN1 (protein kinase N1)
- ZNF318 (zinc finger protein 318)
- ALG8 (ALG8 alpha-1,3-glucosyltransferase)
- BAZ1A (bromodomain adjacent to zinc finger domain 1A)
- EMSY (EMSY transcriptional repressor, BRCA2 interacting)
- RSF1 (remodeling and spacing factor 1)
- SPAG4 (sperm associated antigen 4)
- AAMDC (adipogenesis associated Mth938 domain containing)
- SRP54 (signal recognition particle 54)
- SPTSSA (serine palmitoyltransferase small subunit A)
- CTSV (cathepsin V)
- KBTBD11 (kelch repeat and BTB domain containing 11)
- ACAA1 (acetyl-CoA acyltransferase 1)
- GEMIN2 (gem nuclear organelle associated protein 2)
- LHX2 (LIM homeobox 2)

Decreased expression (13):
- UFM1 (ubiquitin fold modifier 1)
- GDF15 (growth differentiation factor 15)
- COG2 (component of oligomeric golgi complex 2)
- ADH5 (alcohol dehydrogenase 5 (class III), chi polypeptide)
- ETFB (electron transfer flavoprotein subunit beta)
- NR2F6 (nuclear receptor subfamily 2 group F member 6)
- UBE3C (ubiquitin protein ligase E3C)
- TENT4A (terminal nucleotidyltransferase 4A)
- REEP5 (receptor accessory protein 5)
- VPREB3 (V-set pre-B cell surrogate light chain 3)
- THAP11 (THAP domain containing 11)
- OCEL1 (occludin/ELL domain containing 1)
- SQSTM1 (sequestosome 1)
